Organism: Homo sapiens
Source: Harmonizome dataset LINCS L1000 CMAP Signatures of Differentially Expressed Genes for Small Molecules
Set type: small molecule perturbation
Association: gene-small molecule associations by differential expression of gene following small molecule perturbation
Measurement: gene expression by L1000 assay

Increased expression (24):
TSKU, TYRP1, CALML4, PFKFB3, 1060P11.3, RPS6KA2, ST18, IRS2, CLDN3, ANPEP, GDF15, RTN3, AKR1C3, NT5E, SRSF6, GREM1, SRD5A1, CD55, ACKR3, MAFF, MUC4, MYB, RBPMS, DPYSL3

Decreased expression (28):
- ANK3 (ankyrin 3)
- C1orf115 (chromosome 1 open reading frame 115)
- C2CD5 (C2 calcium dependent domain containing 5)
- CLU (clusterin)
- CXCL13 (C-X-C motif chemokine ligand 13)
- CYP51A1 (cytochrome P450 family 51 subfamily A member 1)
- DMD (dystrophin)
- DNM1L (dynamin 1L)
- EPS8 (EGFR pathway substrate 8, signaling adaptor)
- HLA-DQA1 (major histocompatibility complex, class II, DQ alpha 1)
- HMOX1 (heme oxygenase 1)
- KRT7 (keratin 7)
- LGALS3 (galectin 3)
- LTF (lactotransferrin)
- MMP7 (matrix metallopeptidase 7)
- NEFL (neurofilament light chain)
- NR2F2 (nuclear receptor subfamily 2 group F member 2)
- PEG3 (paternally expressed 3)
- RAD51C (RAD51 paralog C)
- SERPINA1 (serpin family A member 1)
- SERPINA3 (serpin family A member 3)
- SLC5A6 (solute carrier family 5 member 6)
- SPP1 (secreted phosphoprotein 1)
- SQLE (squalene epoxidase)
- STAB1 (stabilin 1)
- TACSTD2 (tumor associated calcium signal transducer 2)
- THAP11 (THAP domain containing 11)
- VDAC1 (voltage dependent anion channel 1)

Set: BRD-K26760349_HG-9-91-01_HEPG2_24_h_3.33_um
